Organism: Homo sapiens
Source: Harmonizome dataset Carcinogenome Chemical Perturbation Carcinogenicity Signatures
Set type: small molecule perturbation
Association: gene-small molecule perturbation associations by differential expression of gene following small molecule perturbation
Measurement: gene expression by L1000 assay

Increased expression (39):
NUDT9, LOC122526780, NOSIP, HOXA5, CEBPA, MYLK, UBQLN2, RPP38, MOK, HERC6, MLLT11, NR1H2, PHKG2, PCK2, PARP2, NFKBIA, GFOD1, CBR3, ABCC5, IKZF1, STXBP2, GPATCH8, MAP7, ECH1, PRR15L,
INTS12, SLC9B2, HMOX1, KIF20A, LPAR2, EVL, DDIT4, CHEK2, PPARG, KLHDC2, SYNE2, PLSCR3, TREM1, CXCR4

Decreased expression (41):
PKIG LDHD EDN1 HSD17B11 DUSP6 INPP1 CDKN1B PPP2R5E UGDH DERA ST6GALNAC2 LOC124907782 TNFRSF21 IER3 NGRN RAI14 MRPS16 FAT1 IARS2 ZFP36 GNAS USP6NL GLRX SNX11 GRB7
ARID5B TRIB3 BLCAP TXNDC9 HERPUD1 THAP11 GET1 CMKLR2 MAP4K4 EPB41L2 PEG10 S100A4 BRSK2 TRIB1 LSM5 DAB2

Gene set: CRCGN013_HEPG2_24H:D03
tretinoin 10.05 um perturbation at 24 h in HEPG2 (Carcinogenome)
